# CPC019 PC3 24H-trichostatin a-10.0

Organism: Homo sapiens
Source: Enrichr library LINCS L1000 Chem Pert
Set type: genes differentially expressed after treatment with a drug or compound
Resource: https://clue.io/

Up-regulated or higher (125):
- DST (dystonin)
- BCL7C (BAF chromatin remodeling complex subunit BCL7C)
- FAM234B (family with sequence similarity 234 member B)
- NFKB2 (nuclear factor kappa B subunit 2)
- BEST2 (bestrophin 2)
- NCR3 (natural cytotoxicity triggering receptor 3)
- FRS2 (fibroblast growth factor receptor substrate 2)
- COL6A3 (collagen type VI alpha 3 chain)
- GGA2 (golgi associated, gamma adaptin ear containing, ARF binding protein 2)
- CDS2 (CDP-diacylglycerol synthase 2)
- AK2 (adenylate kinase 2)
- EI24 (EI24 autophagy associated transmembrane protein)
- CORO1A (coronin 1A)
- CDK10 (cyclin dependent kinase 10)
- AMDHD2 (amidohydrolase domain containing 2)
- GHR (growth hormone receptor)
- GNB5 (G protein subunit beta 5)
- TGM2 (transglutaminase 2)
- RASA1 (RAS p21 protein activator 1)
- ITGBL1 (integrin subunit beta like 1)
- ATXN1 (ataxin 1)
- CYP51A1 (cytochrome P450 family 51 subfamily A member 1)
- ATP6V0A2 (ATPase H+ transporting V0 subunit a2)
- ZNF586 (zinc finger protein 586)
- COPS7B (COP9 signalosome subunit 7B)
- CDKN2A (cyclin dependent kinase inhibitor 2A)
- KDM6A (lysine demethylase 6A)
- PPP2R5D (protein phosphatase 2 regulatory subunit B'delta)
- ECEL1 (endothelin converting enzyme like 1)
- MTMR7 (myotubularin related protein 7)
- MT1G (metallothionein 1G)
- GTF2E2 (general transcription factor IIE subunit 2)
- SLC17A7 (solute carrier family 17 member 7)
- NEU2 (neuraminidase 2)
- GADD45A (growth arrest and DNA damage inducible alpha)
- FOXC2 (forkhead box C2)
- ADH5 (alcohol dehydrogenase 5 (class III), chi polypeptide)
- RAB3GAP2 (RAB3 GTPase activating non-catalytic protein subunit 2)
- NAXD (NAD(P)HX dehydratase)
- COPS8 (COP9 signalosome subunit 8)
- ADD3 (adducin 3)
- CCKBR (cholecystokinin B receptor)
- ELP4 (elongator acetyltransferase complex subunit 4)
- CYP39A1 (cytochrome P450 family 39 subfamily A member 1)
- DSTNP2 (DSTN pseudogene 2)
- TCP11L1 (t-complex 11 like 1)
- CACNA1D (calcium voltage-gated channel subunit alpha1 D)
- TMEM230 (transmembrane protein 230)
- PAGR1 (PAXIP1 associated glutamate rich protein 1)
- AHCYL2 (adenosylhomocysteinase like 2)
- MELK (maternal embryonic leucine zipper kinase)
- SPP1 (secreted phosphoprotein 1)
- H2AX (H2A.X variant histone)
- PNP (purine nucleoside phosphorylase)
- FAM174C (family with sequence similarity 174 member C)
- FCER1G (Fc epsilon receptor Ig)
- MIS18A (MIS18 kinetochore protein A)
- CA5BP1 (carbonic anhydrase 5B pseudogene 1)
- CPNE6 (copine 6)
- PTPRF (protein tyrosine phosphatase receptor type F)
- MFF (mitochondrial fission factor)
- APOA1 (apolipoprotein A1)
- KLHL35 (kelch like family member 35)
- LSM14A (LSM14A mRNA processing body assembly factor)
- JHY (junctional cadherin complex regulator)
- PDE3B (phosphodiesterase 3B)
- GRK6 (G protein-coupled receptor kinase 6)
- ARID1A (AT-rich interaction domain 1A)
- NPAS2 (neuronal PAS domain protein 2)
- APMAP (adipocyte plasma membrane associated protein)
- TAF7L (TATA-box binding protein associated factor 7 like)
- IGHA1 (immunoglobulin heavy constant alpha 1)
- TMEM97 (transmembrane protein 97)
- TCP10L3 (t-complex 10 like 3 (pseudogene))
- OGFRL1 (opioid growth factor receptor like 1)
- LHFPL6 (LHFPL tetraspan subfamily member 6)
- GDF10 (growth differentiation factor 10)
- IGHM (immunoglobulin heavy constant mu)
- AOX1 (aldehyde oxidase 1)
- PMEPA1 (prostate transmembrane protein, androgen induced 1)
- LAMA3 (laminin subunit alpha 3)
- SMC1A (structural maintenance of chromosomes 1A)
- HLA-DRA (major histocompatibility complex, class II, DR alpha)
- EDEM3 (ER degradation enhancing alpha-mannosidase like protein 3)
- AVEN (apoptosis and caspase activation inhibitor)
- CA12 (carbonic anhydrase 12)
- CDC14B (cell division cycle 14B)
- GRM1 (glutamate metabotropic receptor 1)
- PPP6R1 (protein phosphatase 6 regulatory subunit 1)
- ATP5MJ (ATP synthase membrane subunit j)
- PRPSAP2 (phosphoribosyl pyrophosphate synthetase associated protein 2)
- APIP (APAF1 interacting protein)
- TDRD3 (tudor domain containing 3)
- CTSB (cathepsin B)
- CHERP (calcium homeostasis endoplasmic reticulum protein)
- SRCAP (Snf2 related CREBBP activator protein)
- CHRDL1 (chordin like 1)
- SLC25A14 (solute carrier family 25 member 14)
- PROS1 (protein S)
- CLPX (caseinolytic mitochondrial matrix peptidase chaperone subunit X)
- BMP15 (bone morphogenetic protein 15)
- EDA (ectodysplasin A)
- ARHGAP28 (Rho GTPase activating protein 28)
- TAF1A (TATA-box binding protein associated factor, RNA polymerase I subunit A)
- VCAM1 (vascular cell adhesion molecule 1)
- PBX1 (PBX homeobox 1)
- MAP2K2 (mitogen-activated protein kinase kinase 2)
- DCTD (dCMP deaminase)
- NRXN2 (neurexin 2)
- MAP3K4 (mitogen-activated protein kinase kinase kinase 4)
- DR1 (down-regulator of transcription 1)
- FUS (FUS DNA/RNA binding protein)
- MEIS3P1 (Meis homeobox 3 pseudogene 1)
- SLC5A6 (solute carrier family 5 member 6)
- NBR1 (NBR1 autophagy cargo receptor)
- APOE (apolipoprotein E)
- CCND2 (cyclin D2)
- REX1BD (required for excision 1-B domain containing)
- APBA1 (amyloid beta precursor protein binding family A member 1)
- RANBP9 (RAN binding protein 9)
- C2CD3 (C2 domain containing 3 centriole elongation regulator)
- MAP4K1 (mitogen-activated protein kinase kinase kinase kinase 1)
- EPOR (erythropoietin receptor)
- RFX1 (regulatory factor X1)
- BTG1 (BTG anti-proliferation factor 1)

Down-regulated or lower (154):
NUP133, ZNF93, COIL, PLEKHH3, EHBP1, ELF4, ACVR1, FBLN2, CROCC, NRCAM, LINC01565, CCL5, DEGS1, DENR, NIPSNAP1, EPRS1, GAS2, AMACR, RBM15B, EFNA4, VPS72, TCERG1, BICD2, UBE3B, ALDOA,
ANKRD36BP2, FEV, CLN8, POLR1HASP, DUSP3, MYBL2, STAT5B, FOXI1, ZNF84, ZP2, COA1, MVB12B, MYO1F, NELFB, CHD9, EVI2B, C2CD2, SPTAN1, SH3BP5, CDKN1C, CSPG5, LINC01558, DDOST, ZNRF4, ADAMTS8,
ZYX, ADRB2, CD24, ADAMTS9, EPHA4, ASB1, EML3, BLCAP, ARB2A, COBLL1, CAD, LINC00574, DSP, CD6, POU2F1, TMA16, EXOSC2, AKT3, YJU2, BOP1, DNASE1L1, CLEC1B, ACTN4, OXCT1, CDK5RAP3,
NPRL2, LYRM1, CD47, GPATCH1, CADM4, LAGE3, CNOT7, CYP1A1, DNASE2, ZPBP, ATP6V1D, CDC14A, ATG4B, AASDHPPT, ADD3, AMD1, DCAF7, PPAN, DCK, JMJD6, DDX18, AMH, FZD1, ZRSR2, BRF2,
H3C8, GAPDH, BMP5, GFI1B, TOP2A, AP1M2, FN1, BLK, CTAG2, MYL9, BHLHE40, PSME2, SMNDC1, GTF2A1, CYB561D2, ICA1, ACTR5, TIMM17B, ZNHIT1, FHL1, EHMT1, CRYBB1, DDX3X, ACTR2, ACTB,
ALMS1, AQP1, AURKA, ALDH9A1, GTPBP4, CAPN3, ASIC3, NKAPD1, ZNF839, ALG12, METRN, DLEC1, CACNB1, CACNG2, PRR15L, RRN3, POLG2, TPM1, SLC25A46, BBIP1, CDKL5, AMIGO2, EED, SOCS2, CES3,
CDV3, GPR161, ARHGAP25, COMMD4
